# UTY

Organism: Homo sapiens
Source: CM4AI KOLF21J CRISPRi Gene Perturbation Atlas, Harmonizome

Up-regulated genes (213):
PCDHGB5, OR10K2, RNF227, CYBB, SERPINB8, RPL7L1, C8orf89, ACHE, OMD, TAF9B, FGFBP1, PDCD1, ACE2, REN, CASP9, HEPN1, HLX, CELA1, P2RX1, GSTM5, NAALADL2, KRT222, ERFE, PRDM2, NEURL3,
HRG, NUP210, PTK6, HGFAC, H2AC8, MEIS1, LYVE1, SLC30A2, ICAM5, PIWIL3, CFAP206, TNFRSF9, ICAM2, NXPE2, SPMAP1, HEXIM1, EGLN3, CD3E, PPP1R3A, SLC6A4, GULP1, TRPC5, CD101, IL17REL, SLC6A12,
GIMAP8, TTR, AUTS2, PGLYRP1, ABCA4, CEACAM8, KIF13A, ZNF474, ASB4, RBM5, MCM3AP, PLAAT2, BTG4, KCNT1, AARD, EDN2, GFAP, IQSEC3, PRG4, SLC7A9, RHOU, PCYT1A, CABP7, GSTCD, SHE,
CPNE3, PLEKHS1, MMEL1, FRG2C, MUC22, SMIM22, ZFC3H1, NPIPB9, ZNF678, NUTM2D, LOXL3, KIF22, MEOX1, OXER1, HLA-DPA1, ACSBG2, TSPAN16, CRH, SMIM35, PDE11A, LRRK2, SLITRK6, CEL, MYL3, ARHGAP36,
ANAPC2, GJA3, CACNG3, CNR2, OR2A5, RFPL2, TMEM179, COPS6, S100A5, MROH5, ATOH1, A1CF, RAB33B, S100A2, KLHDC1, ASB11, SACS, CLEC18B, MYF6, ORAI1, HS3ST6, KLK12, ZNF747, VSIG10, COL19A1,
CCR6, TNFSF15, OR1I1, OR6F1, RGS11, STRIP2, SMIM45, CHRDL2, SCGB1A1, TAF7L, RASSF10, PLCXD3, CAGE1, GARIN1A, CD6, SULT6B1, GBA3, WDR38, H1-0, INPP5A, FAIM2, ODAD2, RASA4, HTD2, MIGA1,
THEM5, LCT, ERVW-1, EIF4E1B, OR2A1, PTGS2, KLHL35, SASH3, MYO7B, C1QL3, C11orf16, TMEM176B, RAMP3, RAX, COL15A1, MPP4, UNC5D, EGR3, SIM1, RBFOX2, STK32B, TAS2R19, GDF10, FOXE3, MAPK11,
LSAMP, NTRK1, NPIPB2, OR56B1, COL6A5, AOC1, SMLR1, SEL1L3, SLC39A5, DMBX1, GGT7, GASK1B, TTC24, GPLD1, DCN, MNX1, TAS2R13, OR4D2, TMEM132E, FHL5, TMPRSS11F, CDSN, NEUROD2, GJC2, NMB,
FBXO17, TNFSF10, LIN37, TCN2, NXPH3, JARID2, GUCY2F, LKAAEAR1, NDST4, CTAGE9, SPDYE11, RNF224, SCML1
